TP63 SIRNA KYSE70 HUMAN GSE47058 RNASEQ DOWN
Homo sapiens, ChEA3 benchmark signatures

Content: genes that go down after a single transcription factor is knocked out, knocked down or overexpressed (GEO study)

Genes (80):
CLCN7, CTSC, JAG1, HSPA8, IRAK1, MT-ND5, CKB, ENO1, MT-ND4, NUCLEOLIN, NCLN, IGF1R, NOP56, MT-ND2, LARP1, MT-ATP6, MT-CO3, SRPRA, CD44, DST, GRN, CTSD, AKR1C1, LRRC8A, S100A2,
GRB10, MT-ND1, COL7A1, KRT5, FLNA, EEIG1, MT-ND6, MT-ND3, YWHAZ, JAG2, ARF1, HSP90AA1, HR, MTRNR2L12, SET, IGFBP3, VCL, EBNA1BP2, CTSV, PKM, TUBB4B, PLEC, HNRNPU, HMGN2, KRT6A,
AKR1B10, ITGB4, FAT2, YWHAG, CAV1, RAB7A, PPEF2, KPNB1, S100A6, CTNNB1, GALNT2, TXNRD1, NAP1L4, CTSB, NRSN1, SQSTM1, PORCN, TENM2, SLC3A2, CES1, SLC7A5, AKR1C2, IGFBP5, CNBP, ENOSF1,
ABCC1, MT-CYB, CPT1A, AHNAK2, SLC2A1
